# ethambutol-1900

Organism: Homo sapiens
Source: Harmonizome dataset CMAP Signatures of Differentially Expressed Genes for Small Molecules
Set type: small molecule perturbation
Association: gene-small molecule associations by differential expression of gene following small molecule perturbation
Measurement: gene expression by microarray

Increased expression (98):
ABCB6 ACACB ACVR2B ADISSP AGGF1 AIPL1 AKR1C2 ALDH4A1 ANKRD12 APOM ARAP2 ARR3 BAZ2A BDH1 BEAN1 BICD1 CACNA1I CADM3 CAPN2 CAPN5 CATSPERZ CCZ1 CD53 CDK18 CEACAM5
CELF2 CIDEC CLCN7 COL8A2 DHRS2 DLK2 ERAP1 FAM53B FPGS GDPD5 GGA3 HFE HIRIP3 HSF2 HTR4 HTR6 IDH3G IL1RN ITPKC KLF6 LAIR1 LRRN3 LZTS1 MAP2K5 MARK4
MMP25 NCR2 NEBL NPAP1 NSD3 NUDT11 NXT2 ODAD2 OLFM1 OLFML2A ORAI3 PAK3 PAM PIDD1 PLD1 PRDM2 RAD50 RAMP3 RARG RIPK2 ROBO4 RPL31 SCARB2 SERPINA1 SGF29
SIPA1 SLC35A3 SLC5A5 SMC2 SNAPC3 SRC SRF STX2 TCP11L1 THRB TNFRSF13B TRIM10 TRIM29 TRPM3 TSPAN15 USF2 WIPI2 WIZ XDH ZNF304 ZNF562 ZNF710 ZNF721

Decreased expression (99):
- PALS2 (protein associated with LIN7 2, MAGUK p55 family member)
- SOAT1 (sterol O-acyltransferase 1)
- TSC22D1 (TSC22 domain family member 1)
- PSMC2 (proteasome 26S subunit, ATPase 2)
- CDC45 (cell division cycle 45)
- ING3 (inhibitor of growth family member 3)
- DESI1 (desumoylating isopeptidase 1)
- ARHGEF5 (Rho guanine nucleotide exchange factor 5)
- RAB5B (RAB5B, member RAS oncogene family)
- CLK3 (CDC like kinase 3)
- TENT5A (terminal nucleotidyltransferase 5A)
- GSTT1 (glutathione S-transferase theta 1)
- ITGA3 (integrin subunit alpha 3)
- LMBRD1 (LMBR1 domain containing 1)
- TRMT11 (tRNA methyltransferase 11)
- SELENBP1 (selenium binding protein 1)
- MSN (moesin)
- HACD2 (3-hydroxyacyl-CoA dehydratase 2)
- CEP85 (centrosomal protein 85)
- PPIP5K2 (diphosphoinositol pentakisphosphate kinase 2)
- TEAD1 (TEA domain transcription factor 1)
- TMEM115 (transmembrane protein 115)
- PIGN (phosphatidylinositol glycan anchor biosynthesis class N)
- TMEM168 (transmembrane protein 168)
- ZW10 (zw10 kinetochore protein)
- PUS7L (pseudouridine synthase 7 like)
- BCL7C (BAF chromatin remodeling complex subunit BCL7C)
- AUH (AU RNA binding methylglutaconyl-CoA hydratase)
- SNRPC (small nuclear ribonucleoprotein polypeptide C)
- RBMS3 (RNA binding motif single stranded interacting protein 3)
- LRRC8E (leucine rich repeat containing 8 VRAC subunit E)
- SLC2A10 (solute carrier family 2 member 10)
- DIXDC1 (DIX domain containing 1)
- ITGAV (integrin subunit alpha V)
- COA7 (cytochrome c oxidase assembly factor 7)
- ZNF266 (zinc finger protein 266)
- SLIRP (SRA stem-loop interacting RNA binding protein)
- HAUS4 (HAUS augmin like complex subunit 4)
- MT1HL1 (metallothionein 1H like 1)
- SH2B3 (SH2B adaptor protein 3)
- UBE2O (ubiquitin conjugating enzyme E2 O)
- KRT34 (keratin 34)
- ARHGEF28 (Rho guanine nucleotide exchange factor 28)
- CTNNAL1 (catenin alpha like 1)
- WDCP (WD repeat and coiled coil containing)
- UBAC1 (UBA domain containing 1)
- DLEU2 (deleted in lymphocytic leukemia 2)
- MAD2L1BP (MAD2L1 binding protein)
- PAQR3 (progestin and adipoQ receptor family member 3)
- ORC3 (origin recognition complex subunit 3)
- SUPT3H (SPT3 homolog, SAGA and STAGA complex component)
- TMBIM4 (transmembrane BAX inhibitor motif containing 4)
- R3HCC1 (R3H domain and coiled-coil containing 1)
- TGDS (TDP-glucose 4,6-dehydratase)
- HERC2 (HECT and RLD domain containing E3 ubiquitin protein ligase 2)
- CDCA3 (cell division cycle associated 3)
- SURF2 (surfeit 2)
- STXBP3 (syntaxin binding protein 3)
- MDK (midkine)
- SLC4A2 (solute carrier family 4 member 2)
- NRAS (NRAS proto-oncogene, GTPase)
- PRRG1 (proline rich and Gla domain 1)
- NIPA2 (NIPA magnesium transporter 2)
- PLEKHO2 (pleckstrin homology domain containing O2)
- TCIRG1 (T cell immune regulator 1, ATPase H+ transporting V0 subunit a3)
- GAMT (guanidinoacetate N-methyltransferase)
- CSNK1G3 (casein kinase 1 gamma 3)
- FAR2 (fatty acyl-CoA reductase 2)
- AHCTF1 (AT-hook containing transcription factor 1)
- STK16 (serine/threonine kinase 16)
- PCNA (proliferating cell nuclear antigen)
- RPUSD2 (RNA pseudouridine synthase domain containing 2)
- TACC3 (transforming acidic coiled-coil containing protein 3)
- CPOX (coproporphyrinogen oxidase)
- TOP2B (DNA topoisomerase II beta)
- COLGALT1 (collagen beta(1-O)galactosyltransferase 1)
- SATB1 (SATB homeobox 1)
- GNG3 (G protein subunit gamma 3)
- RHBDF1 (rhomboid 5 homolog 1)
- PDSS2 (decaprenyl diphosphate synthase subunit 2)
- DECR2 (2,4-dienoyl-CoA reductase 2)
- GNA12 (G protein subunit alpha 12)
- GALNS (galactosamine (N-acetyl)-6-sulfatase)
- PIKFYVE (phosphoinositide kinase, FYVE-type zinc finger containing)
- CYBC1 (cytochrome b-245 chaperone 1)
- USP39 (ubiquitin specific peptidase 39)
- COCH (cochlin)
- RAPGEF6 (Rap guanine nucleotide exchange factor 6)
- COMMD10 (COMM domain containing 10)
- TOPBP1 (DNA topoisomerase II binding protein 1)
- ATG7 (autophagy related 7)
- MPP1 (MAGUK p55 scaffold protein 1)
- CCP110 (centriolar coiled-coil protein 110)
- SPAG1 (sperm associated antigen 1)
- SLC35E3 (solute carrier family 35 member E3)
- GSTK1 (glutathione S-transferase kappa 1)
- CLDND1 (claudin domain containing 1)
- BHLHE41 (basic helix-loop-helix family member e41)
- TFB2M (transcription factor B2, mitochondrial)
